CRCGN014_HEPG2_3H:L21
Homo sapiens, Harmonizome dataset Carcinogenome Chemical Perturbation Carcinogenicity Signatures

tegafur 20.82 um perturbation at 3 h in HEPG2 (Carcinogenome)

Set type: small molecule perturbation
Association: gene-small molecule perturbation associations by differential expression of gene following small molecule perturbation
Measurement: gene expression by L1000 assay

Increased expression (66):
- MAP7 (microtubule associated protein 7)
- INPP4B (inositol polyphosphate-4-phosphatase type II B)
- CYCS (cytochrome c, somatic)
- PPARG (peroxisome proliferator activated receptor gamma)
- TAC4 (tachykinin precursor 4)
- ADRB2 (adrenoceptor beta 2)
- DYNLT3 (dynein light chain Tctex-type 3)
- PHKG2 (phosphorylase kinase catalytic subunit gamma 2)
- AGL (amylo-alpha-1,6-glucosidase and 4-alpha-glucanotransferase)
- DCUN1D4 (defective in cullin neddylation 1 domain containing 4)
- SNAP25 (synaptosome associated protein 25)
- EVL (Enah/Vasp-like)
- ZBTB18 (zinc finger and BTB domain containing 18)
- EGR1 (early growth response 1)
- HERC6 (HECT and RLD domain containing E3 ubiquitin protein ligase family member 6)
- NFATC4 (nuclear factor of activated T cells 4)
- CIAO3 (cytosolic iron-sulfur assembly component 3)
- KIF14 (kinesin family member 14)
- ABHD6 (abhydrolase domain containing 6, acylglycerol lipase)
- LCN2 (lipocalin 2)
- NUDT9 (nudix hydrolase 9)
- PFKL (phosphofructokinase, liver type)
- RRS1 (regulator of ribosome synthesis 1)
- HAPLN2 (hyaluronan and proteoglycan link protein 2)
- CRK (CRK proto-oncogene, adaptor protein)
- TIAM1 (TIAM Rac1 associated GEF 1)
- USB1 (U6 snRNA biogenesis phosphodiesterase 1)
- APLP1 (amyloid beta precursor like protein 1)
- CXCL2 (C-X-C motif chemokine ligand 2)
- SLC25A46 (solute carrier family 25 member 46)
- IKZF1 (IKAROS family zinc finger 1)
- SLC4A3 (solute carrier family 4 member 3)
- GPER1 (G protein-coupled estrogen receptor 1)
- CACNA1H (calcium voltage-gated channel subunit alpha1 H)
- DYRK3 (dual specificity tyrosine phosphorylation regulated kinase 3)
- HSF4 (heat shock transcription factor 4)
- DRD4 (dopamine receptor D4)
- ZNF446 (zinc finger protein 446)
- STIMATE (STIM activating enhancer)
- KCNH4 (potassium voltage-gated channel subfamily H member 4)
- CEBPZ (CCAAT enhancer binding protein zeta)
- NOL3 (nucleolar protein 3)
- TNFSF14 (TNF superfamily member 14)
- JADE2 (jade family PHD finger 2)
- PPIC (peptidylprolyl isomerase C)
- PRDM8 (PR/SET domain 8)
- MAPK4 (mitogen-activated protein kinase 4)
- PAX1 (paired box 1)
- PAF1 (PAF1 component of Paf1/RNA polymerase II complex)
- SCAMP5 (secretory carrier membrane protein 5)
- PLCH2 (phospholipase C eta 2)
- ATP1A3 (ATPase Na+/K+ transporting subunit alpha 3)
- GBX1 (gastrulation brain homeobox 1)
- LFNG (LFNG O-fucosylpeptide 3-beta-N-acetylglucosaminyltransferase)
- YIF1B (Yip1 interacting factor homolog B, membrane trafficking protein)
- KCNJ9 (potassium inwardly rectifying channel subfamily J member 9)
- SPINT2 (serine peptidase inhibitor, Kunitz type 2)
- TMEM59L (transmembrane protein 59 like)
- ANO1 (anoctamin 1)
- SBNO1 (strawberry notch homolog 1)
- HSD17B8 (hydroxysteroid 17-beta dehydrogenase 8)
- KPNA2 (karyopherin subunit alpha 2)
- FBXO2 (F-box protein 2)
- GP9 (glycoprotein IX platelet)
- GABRB1 (gamma-aminobutyric acid type A receptor subunit beta1)
- BOLA2B (bolA family member 2B)

Decreased expression (35):
- IDH1 (isocitrate dehydrogenase (NADP(+)) 1)
- TUBB6 (tubulin beta 6 class V)
- CNDP2 (carnosine dipeptidase 2)
- ST6GALNAC2 (ST6 N-acetylgalactosaminide alpha-2,6-sialyltransferase 2)
- GTPBP8 (GTP binding protein 8)
- VAT1 (vesicle amine transport 1)
- GNAS (GNAS complex locus)
- KDM3A (lysine demethylase 3A)
- TARBP1 (tRNA guanosine 2 -O-methyltransferase TARBP1)
- DNAJA3 (DnaJ heat shock protein family (Hsp40) member A3)
- OXA1L (OXA1L mitochondrial inner membrane insertase)
- IARS2 (isoleucyl-tRNA synthetase 2, mitochondrial)
- RALA (RAS like proto-oncogene A)
- PRPF4 (pre-mRNA splicing tri-snRNP complex factor PRPF4)
- NCK1 (NCK adaptor protein 1)
- LDHD (lactate dehydrogenase D)
- CCNB2 (cyclin B2)
- CASP7 (caspase 7)
- HSD17B11 (hydroxysteroid 17-beta dehydrogenase 11)
- MAP4K4 (mitogen-activated protein kinase kinase kinase kinase 4)
- EXT1 (exostosin glycosyltransferase 1)
- NES (nestin)
- BAMBI (BMP and activin membrane bound inhibitor)
- PLEKHA5 (pleckstrin homology domain containing A5)
- DNM1L (dynamin 1L)
- GLOD4 (glyoxalase domain containing 4)
- WDR7 (WD repeat domain 7)
- EGF (epidermal growth factor)
- SOAT2 (sterol O-acyltransferase 2)
- ACP2 (acid phosphatase 2, lysosomal)
- C2CD5 (C2 calcium dependent domain containing 5)
- HMG20B (high mobility group 20B)
- CYP27A1 (cytochrome P450 family 27 subfamily A member 1)
- NDUFS1 (NADH:ubiquinone oxidoreductase core subunit S1)
- DERA (deoxyribose-phosphate aldolase)
